Gene list: BIRC6
Species: Homo sapiens
Database: Harmonizome dataset CM4AI KOLF21J CRISPRi Gene Perturbation Atlas
Description: baculoviral IAP repeat containing 6. This gene encodes a protein with a BIR (baculoviral inhibition of apoptosis protein repeat) domain and a UBCc (ubiquitin-conjugating enzyme E2, catalytic) domain. This protein inhibits apoptosis by facilitating the degradation of apoptotic proteins by ubiquitination. [provided by RefSeq, Jul 2008] (NCBI Entrez Gene Database, 57448)
Set type: gene perturbation
Association: gene-gene perturbation associations by differential expression of gene A following perturbation of gene B
Measurement: gene expression by RNA-seq

Increased expression (226):
CPED1 SLC6A7 ZNF491 ADGRE3 SDR9C7 PRICKLE4 PLXDC1 HES4 TBX15 OR10A2 DNAJC5G FGF21 LRRD1 LBHD1 FAM3D TSSK4 GPR75 FAM90A26 UPK3B ENPP3 ABCC9 RASL10A FETUB NFAM1 SPHK1
GYS2 AIPL1 DNAAF3 GPAT2 TMEM132C IL23A PRSS21 FXYD2 LRRC61 FOXJ1 COPZ2 ADH1A ARSF C11orf87 GCKR THRSP ZNF792 C1orf146 SLC28A2 CD68 EYA4 PCDHA2 FAM237A MYH3 ASB11
ABCC12 TMPRSS4 GRAP ZNF441 OR52E4 KCND3 ABCA9 ST6GALNAC2 MCHR1 UNC93A LOC124904542 MINDY4B NFILZ ODAPH GARIN1A CBLIF GRAMD2A EIF2S3B ERVW-1 ARL14EPL GATA1 GOLGA6L4 C3orf80 IL31RA CCR6
TNFRSF17 EDAR BIK PCDHB10 GGT6 FCGR2A PTP4A1 PDE1B NDP SYT15 CNTN3 DYNAP PXDC1 OR10AG1 FMR1NB CACNG2 C6orf118 PCDHB14 CSPG4 BTNL9 C11orf96 TMEM204 F2RL2 NUPR1 IL11
COL17A1 PCDH12 DYDC1 KCNA6 BOLL HSPB2 FCN3 SERPIND1 TBPL2 FBXO39 PCDHGB4 FNDC9 ANKS4B CEL CFAP61 MYLK2 ORM2 SLC25A34 C1orf105 ABLIM3 KCNA7 ZPBP STRC RIBC1 TMPPE
ITGB3 NPIPB15 ZC3H12D TPPP3 HTR1B PDCD1LG2 CCDC177 SEL1L2 GOLGA8H AMER2 POU3F2 EPX TMEM88 AZU1 AHSG ADAM20 PPP1R3G CARNS1 CIB3 SYTL5 DEFB134 ASAH2 ZC3H11B FGF10 NLRP6
NPC1L1 TBC1D26 IFI16 DCST1 MAEL HLA-F KCP PLPPR4 PNMA6A TAPBPL GPX2 ANO2 PXMP2 LRSAM1 E2F3 DECR1 SIRAL2 CDON SRC ADAMTS9 HSD11B2 TBC1D15 ABCC8 LMNA NOS1AP
ZNF516 REPS1 H2AC25 PHKA2 LDHD SGMS2 NFIB FUBP1 PDIA5 ZFP36 TP53INP2 SNPH PLCZ1 PRR12 TMEM74B LOX OTP TIAL1 PARVG CHST15 RABL2A CALY HUS1 CDK6 REST
MIA3 SLC3A1 SPATA7 GFM2 AUP1 PSIP1 ZC2HC1A HS3ST3B1 SLC37A1 DDAH1 MRPL10 RMND5B COL6A3 DUSP4 SLC25A36 EEF1D FAM161A PIERCE1 KREMEN1 SEC24C TYW1 MRPL24 NLGN1 GCLM GPRC5B
GAB2

Decreased expression (114):
- TCL1A (TCL1 family AKT coactivator A)
- H2BC12 (H2B clustered histone 12)
- ALS2CL (ALS2 C-terminal like)
- ESR1 (estrogen receptor 1)
- WDR24 (WD repeat domain 24)
- JOSD2 (Josephin domain containing 2)
- ALDH1A2 (aldehyde dehydrogenase 1 family member A2)
- ICAM4 (intercellular adhesion molecule 4 (Landsteiner-Wiener blood group))
- SOX30 (SRY-box transcription factor 30)
- OPN1SW (opsin 1, short wave sensitive)
- SCIN (scinderin)
- CORIN (corin, serine peptidase)
- STARD5 (StAR related lipid transfer domain containing 5)
- C19orf84 (chromosome 19 open reading frame 84)
- RUMY2 (RUMY family member 2)
- ARHGEF33 (Rho guanine nucleotide exchange factor 33)
- TLR3 (toll like receptor 3)
- MBLAC1 (metallo-beta-lactamase domain containing 1)
- FABP6 (fatty acid binding protein 6)
- SYCP1 (synaptonemal complex protein 1)
- DDX47 (DEAD-box helicase 47)
- C2orf80 (chromosome 2 open reading frame 80)
- FTCD (formimidoyltransferase cyclodeaminase)
- CPB2 (carboxypeptidase B2)
- ELAVL3 (ELAV like RNA binding protein 3)
- HCRTR1 (hypocretin receptor 1)
- MEOX2 (mesenchyme homeobox 2)
- HBEGF (heparin binding EGF like growth factor)
- FGF9 (fibroblast growth factor 9)
- AURKC (aurora kinase C)
- IGFBP7 (insulin like growth factor binding protein 7)
- NLRC4 (NLR family CARD domain containing 4)
- SPATA18 (spermatogenesis associated 18)
- LDLRAD2 (low density lipoprotein receptor class A domain containing 2)
- ATP10B (ATPase phospholipid transporting 10B (putative))
- KCNA3 (potassium voltage-gated channel subfamily A member 3)
- PTPN20 (protein tyrosine phosphatase non-receptor type 20)
- LOC122526780 (uncharacterized LOC122526780)
- MYOT (myotilin)
- C10orf105 (chromosome 10 open reading frame 105)
- ILDR2 (immunoglobulin like domain containing receptor 2)
- CEND1 (cell cycle exit and neuronal differentiation 1)
- LRRC19 (leucine rich repeat containing 19)
- RASGRP3 (RAS guanyl releasing protein 3)
- KRT222 (keratin 222)
- RASL12 (RAS like family 12)
- GPSM3 (G protein signaling modulator 3)
- DNAJC5 (DnaJ heat shock protein family (Hsp40) member C5)
- ADCY1 (adenylate cyclase 1)
- CNPY4 (canopy FGF signaling regulator 4)
- GABRA3 (gamma-aminobutyric acid type A receptor subunit alpha3)
- ID4 (inhibitor of DNA binding 4)
- CHRNA3 (cholinergic receptor nicotinic alpha 3 subunit)
- RNASEH2A (ribonuclease H2 subunit A)
- SNAI3 (snail family transcriptional repressor 3)
- DCUN1D3 (defective in cullin neddylation 1 domain containing 3)
- CA13 (carbonic anhydrase 13)
- KLHL14 (kelch like family member 14)
- ZMAT1 (zinc finger matrin-type 1)
- DCBLD1 (discoidin, CUB and LCCL domain containing 1)
- LAMA3 (laminin subunit alpha 3)
- ABHD4 (abhydrolase domain containing 4, N-acyl phospholipase B)
- DZIP3 (DAZ interacting zinc finger protein 3)
- CAB39 (calcium binding protein 39)
- HSD17B14 (hydroxysteroid 17-beta dehydrogenase 14)
- KIF14 (kinesin family member 14)
- TIMP3 (TIMP metallopeptidase inhibitor 3)
- GTPBP10 (GTP binding protein 10)
- SYNGR3 (synaptogyrin 3)
- CDC37L1 (cell division cycle 37 like 1, HSP90 cochaperone)
- AS3MT (arsenite methyltransferase)
- PRXL2B (peroxiredoxin like 2B)
- COPRS (coordinator of PRMT5 and differentiation stimulator)
- RNF122 (ring finger protein 122)
- RPUSD1 (RNA pseudouridine synthase domain containing 1)
- DGCR2 (DiGeorge syndrome critical region gene 2)
- ZNF774 (zinc finger protein 774)
- OGFOD2 (2-oxoglutarate and iron dependent oxygenase domain containing 2)
- CAV2 (caveolin 2)
- C14orf119 (chromosome 14 open reading frame 119)
- ATP6V1E1 (ATPase H+ transporting V1 subunit E1)
- ACER2 (alkaline ceramidase 2)
- FKBPL (FKBP prolyl isomerase like)
- PPP1R17 (protein phosphatase 1 regulatory subunit 17)
- GRID2IP (Grid2 interacting protein)
- RPP14 (ribonuclease P/MRP subunit p14)
- PDGFB (platelet derived growth factor subunit B)
- GPR155 (G protein-coupled receptor 155)
- FAM86B1 (family with sequence similarity 86 member B1 (gene/pseudogene))
- CLPSL2 (colipase like 2)
- KCNJ3 (potassium inwardly rectifying channel subfamily J member 3)
- SAMD10 (sterile alpha motif domain containing 10)
- PITPNM2 (phosphatidylinositol transfer protein membrane associated 2)
- DIPK2A (divergent protein kinase domain 2A)
- PDGFD (platelet derived growth factor D)
- ARHGEF4 (Rho guanine nucleotide exchange factor 4)
- ARF1 (ARF GTPase 1)
- TTYH2 (tweety family member 2)
- TMC4 (transmembrane channel like 4)
- SUN2 (Sad1 and UNC84 domain containing 2)
- THAP9 (THAP domain containing 9)
- RGS19 (regulator of G protein signaling 19)
- SBF2 (SET binding factor 2)
- METTL8 (methyltransferase 8, tRNA N3-cytidine)
- GALNT17 (polypeptide N-acetylgalactosaminyltransferase 17)
- MKRN2 (makorin ring finger protein 2)
- DNAAF10 (dynein axonemal assembly factor 10)
- TACC2 (transforming acidic coiled-coil containing protein 2)
- DNPEP (aspartyl aminopeptidase)
- BEX4 (brain expressed X-linked 4)
- ZC3H14 (zinc finger CCCH-type containing 14)
- TMEM230 (transmembrane protein 230)
- SETD9 (SET domain containing 9)
- KIF23 (kinesin family member 23)
